HD Markers In hNSCs GSE34201
Mus musculus, Enrichr library HDSigDB Mouse 2021

Study: GSE34201
Set type: gene signatures collected for Huntington's disease research
Resource: https://www.hdinhd.org/

Genes (174):
Acsl4, Adgrf5, Ak4, Alg13, Arhgap24, Arl9, Ass1, Aste1, B3galnt1, Bex1, Bex3, Bmp7, Bop1, Cacng6, Cadm2, Cavin3, Celf2, Cflar, Chst9, Cited4, Cldnd2, Clic6, Cntnap3, Col1a1, Col1a2,
Col22a1, Comt, Cpne8, Crabp1, Ctsc, Cyp1b1, Cyp26a1, Cyp26b1, Cyp2e1, Dgcr8, Dnase1l1, Dock10, Dus3l, Dynlt3, Eef1g, Efemp2, Elavl2, Emid1, Ephb1, Epn2, Esd, Exo5, Eya1, F2rl1, F2rl2,
Fam110d, Fam174b, Fbll1, Fbxo17, Fbxo32, Fgf12, Fgf13, Fhl1, Folh1, Foxn4, Foxred2, Fsip1, Fxyd5, Fzd6, Fzd7, Gabrb3, Gca, Gemin8, Gnl3l, Golim4, Gpatch4, Gpc3, Gpm6b, Gpx7, Gstm2,
Gstm7, Hey2, Hoxa2, Hoxb7, Igbp1, Igfbp3, Il13ra1, Inf2, Jph4, Kcng1, Kcnq1, Kndc1, Lmtk3, Lxn, Map6, Marchf8, Me3, Med14, Mgmt, Mid1ip1, Mri1, Myo19, Ndrg4, Nek6, Ngef,
Nhs, Nrarp, Nrxn2, Nudt10, Olfm3, Pcdh7, Pcdhb13, Pcdhb16, Pcdhb18, Pcdhb19, Pcdhb7, Pdzd2, Peli2, Pja1, Pld5, Plp1, Pnck, Pnkd, Ppp1r14c, Prune2, Qdpr, Rab11fip1, Rab33a, Rab38, Rab3c,
Radx, Rap2c, Rbms1, Rcan1, Rgs16, Rin2, Rnd2, Rpl17, Rpl39l, Rps4x, S100a11, S100a4, Sat1, Sez6l2, Sh3kbp1, Slc16a14, Slc16a2, Slc2a12, Slc7a3, Snu13, Spatc1l, Stk26, Syt11, Syt17, Tap1,
Tbx1, Tceal8, Tceal9, Th, Thnsl2, Tmem158, Tmlhe, Tnfaip8l1, Top3a, Trappc2b, Trim6, Tsc22d1, Tsc22d3, Tshz3, Tspo, Ttc32, Ttf2, Wdr44, Wnt3a, Wnt7a, Zbtb40, Zcchc12, Zfand2a, Zfp82
